Organism: Homo sapiens
Source: Harmonizome dataset Carcinogenome Chemical Perturbation Carcinogenicity Signatures
Set type: small molecule perturbation
Association: gene-small molecule perturbation associations by differential expression of gene following small molecule perturbation
Measurement: gene expression by L1000 assay

Increased expression (57):
CXCL2, NUDT9, CARMIL1, EVL, AMDHD2, CSK, RELB, CCP110, RPS6KA1, SNAP25, USP6NL, PPP1R13B, PPARG, ABCC5, HDGFL3, DYNLT3, POLG2, ZBTB18, HERC6, LPGAT1, ANO1, EPN2, SSBP2, CEP57, FHL2,
INPP4B, SYNE2, PDE1A, ALDH2, PCCB, PRDX1, FAM50A, RAMP1, HDAC5, PCNT, SACM1L, LANCL2, NDUFV1, RHCG, TYK2, PSME2, CHFR, PPP2R3C, LY6D, GTPBP6, CNPY3, TEX10, XPA, KDM5A, NSDHL,
MAP3K4, TACC2, PFKL, LOC124907090, GPER1, CHMP4B, BAG3

Decreased expression (101):
- HSD17B11 (hydroxysteroid 17-beta dehydrogenase 11)
- CCNB2 (cyclin B2)
- ST6GALNAC2 (ST6 N-acetylgalactosaminide alpha-2,6-sialyltransferase 2)
- DNAJA3 (DnaJ heat shock protein family (Hsp40) member A3)
- TCEAL4 (transcription elongation factor A like 4)
- VAT1 (vesicle amine transport 1)
- SLC35F2 (solute carrier family 35 member F2)
- COG7 (component of oligomeric golgi complex 7)
- DNM1L (dynamin 1L)
- PCNA (proliferating cell nuclear antigen)
- ZNF586 (zinc finger protein 586)
- SUPV3L1 (Suv3 like RNA helicase)
- HMGCS1 (3-hydroxy-3-methylglutaryl-CoA synthase 1)
- NT5DC2 (5'-nucleotidase domain containing 2)
- AHDC1 (AT-hook DNA binding motif containing 1)
- EDN1 (endothelin 1)
- PRTN3 (proteinase 3)
- DEFA4 (defensin alpha 4)
- RAI14 (retinoic acid induced 14)
- DENND2D (DENN domain containing 2D)
- DEFA3 (defensin alpha 3)
- ARNT2 (aryl hydrocarbon receptor nuclear translocator 2)
- CA7 (carbonic anhydrase 7)
- PKIG (cAMP-dependent protein kinase inhibitor gamma)
- MAPK13 (mitogen-activated protein kinase 13)
- AIFM2 (AIF family member 2, ferroptosis suppressor)
- KCTD13 (potassium channel tetramerization domain containing 13)
- PLA2G4A (phospholipase A2 group IVA)
- IFNAR1 (interferon alpha and beta receptor subunit 1)
- NOTCH1 (notch receptor 1)
- SLC6A9 (solute carrier family 6 member 9)
- TFAP2A (transcription factor AP-2 alpha)
- SLC7A5 (solute carrier family 7 member 5)
- OXA1L (OXA1L mitochondrial inner membrane insertase)
- GJA1 (gap junction protein alpha 1)
- BPI (bactericidal permeability increasing protein)
- ELANE (elastase, neutrophil expressed)
- SLC17A5 (solute carrier family 17 member 5)
- SLFN12 (schlafen family member 12)
- HMG20B (high mobility group 20B)
- PSG5 (pregnancy specific beta-1-glycoprotein 5)
- JHY (junctional cadherin complex regulator)
- SDC3 (syndecan 3)
- FKBP4 (FKBP prolyl isomerase 4)
- THSD4 (thrombospondin type 1 domain containing 4)
- CACTIN (cactin, spliceosome C complex subunit)
- DAAM2 (dishevelled associated activator of morphogenesis 2)
- LRRC15 (leucine rich repeat containing 15)
- SPMAP2 (sperm microtubule associated protein 2)
- CEACAM8 (CEA cell adhesion molecule 8)
- GALP (galanin like peptide)
- PTPRK (protein tyrosine phosphatase receptor type K)
- PSRC1 (proline and serine rich coiled-coil 1)
- ACLY (ATP citrate lyase)
- MGRN1 (mahogunin ring finger 1)
- CYBRD1 (cytochrome b reductase 1)
- AZU1 (azurocidin 1)
- P2RX5 (purinergic receptor P2X 5)
- FAIM (Fas apoptotic inhibitory molecule)
- AZGP1 (alpha-2-glycoprotein 1, zinc-binding)
- GABRR1 (gamma-aminobutyric acid type A receptor subunit rho1)
- ONECUT2 (one cut homeobox 2)
- DHRS7 (dehydrogenase/reductase 7)
- ANTXR1 (ANTXR cell adhesion molecule 1)
- ZBTB7C (zinc finger and BTB domain containing 7C)
- CYP17A1 (cytochrome P450 family 17 subfamily A member 1)
- LRIT1 (leucine rich repeat, Ig-like and transmembrane domains 1)
- TLX3 (T cell leukemia homeobox 3)
- ODF1 (outer dense fiber of sperm tails 1)
- PRKCE (protein kinase C epsilon)
- TRIM46 (tripartite motif containing 46)
- FUT1 (fucosyltransferase 1 (H blood group))
- PAM16 (presequence translocase associated motor 16)
- GATA1 (GATA binding protein 1)
- MS4A2 (membrane spanning 4-domains A2)
- ITGAE (integrin subunit alpha E)
- ST6GALNAC5 (ST6 N-acetylgalactosaminide alpha-2,6-sialyltransferase 5)
- CAV1 (caveolin 1)
- ZNF208 (zinc finger protein 208)
- TFDP3 (transcription factor Dp family member 3)
- PEG10 (paternally expressed 10)
- GJA5 (gap junction protein alpha 5)
- FOXF2 (forkhead box F2)
- ADGRG3 (adhesion G protein-coupled receptor G3)
- CNTRL (centriolin)
- TLR3 (toll like receptor 3)
- DAGLA (diacylglycerol lipase alpha)
- CD320 (CD320 molecule)
- PLA2G2F (phospholipase A2 group IIF)
- SLC22A11 (solute carrier family 22 member 11)
- RTL8A (retrotransposon Gag like 8A)
- PSG6 (pregnancy specific beta-1-glycoprotein 6)
- FZD1 (frizzled class receptor 1)
- CTSD (cathepsin D)
- PDXDC1 (pyridoxal dependent decarboxylase domain containing 1)
- HSPA4 (heat shock protein family A (Hsp70) member 4)
- MMP13 (matrix metallopeptidase 13)
- DNAAF8 (dynein axonemal assembly factor 8)
- CD69 (CD69 molecule)
- CXCL9 (C-X-C motif chemokine ligand 9)
- CAMK1G (calcium/calmodulin dependent protein kinase IG)

Set: CRCGN014_HEPG2_3H:J16
CH-223191 21.0 um perturbation at 3 h in HEPG2 (Carcinogenome)
